Organism: Homo sapiens
Source: Enrichr library LINCS L1000 Chem Pert
Set type: genes differentially expressed after treatment with a drug or compound
Resource: https://clue.io/

Up-regulated or higher (65):
ABCB6, ABCC3, ABHD4, ADM, AKAP8L, AKR1B1, AKR1B10, AKR1C1, ASNS, ATP6V1D, BIN1, CBR3, CCL5, CCN2, CHAC1, CREB3L2, CTSZ, CXCL13, DKK1, DNAJB2, DUSP1, DUSP3, EIF1AY, EMC3, EPAS1,
ETV5, FOSL1, GADD45A, GATA6, GCLM, GDF15, GREM1, GSDME, HBEGF, HMOX1, HSPA6, IGHM, IGKV1-5, KCNJ16, KDM3A, MAP1B, MAP1LC3B, MIR22HG, NPC1, NQO1, NR0B1, NRG1, PDZK1IP1, PHGDH, POPDC3,
PTGS2, RBKS, RCAN1, RIOK3, SEL1L3, SFN, SLC7A11, SPOCK1, STIMATE, STK17A, TUBA4A, TUBB2A, TXNRD1, VAT1, VEGFA

Down-regulated or lower (79):
ADD3 AKR7A2 ALDH7A1 ARG1 ARHGDIB BACE2 C2CD5 CCNA2 CCNF CDK1 CENPU COL1A2 COL3A1 CRABP2 CRTAP DMD DNAJC12 DPYD EDNRA ESR1 EVL GBP1 GINS1 GLUL GPER1
GUCY1A1 HLA-DQA1 IFITM1 IFITM2 IFITM3 IGFBP4 ISOC1 ITM2A LGALS3 LMNB1 LOXL1 LRRC17 LUM MAD2L1 MAPK13 MARCKSL1 MCM2 MCM6 MGP MREG MYB NAT1 NHERF1 NREP PAICS
PCLAF PER3 PLS1 PPAT RAB25 RFC3 RNF130 RRM2 SELENOP SERPINA1 SMAD1 SORL1 SPARCL1 SPDEF SPON1 STMN1 SYT1 TBC1D9 TF TIAM1 TMPO TMT1A TOP2A TPBG TRMT5
TYMS TYRP1 UBE2C WFDC2

Gene set: LJP005 MCF7 24H-withaferin-a-1.11
